# FCER1G

Organism: Homo sapiens
Source: Harmonizome dataset LINCS L1000 CMAP CRISPR Knockout Consensus Signatures
Set type: gene perturbation
Association: gene-gene associations by differential expression of gene A following perturbation of gene B
Measurement: gene expression by L1000 assay

Fc fragment of IgE, high affinity I, receptor for; gamma polypeptide. The high affinity IgE receptor is a key molecule involved in allergic reactions. It is a tetramer composed of 1 alpha, 1 beta, and 2 gamma chains. The gamma chains are also subunits of other Fc receptors. [provided by RefSeq, Jul 2008] (NCBI Entrez Gene Database, 2207)

Increased expression (250):
MAP4K4 ATF3 SAT1 TFF1 LY75 ADIRF BIRC3 BHLHE41 CDKN1A ACKR3 RAI14 TRIM29 MMP12 HMOX1 CSTA CDH1 PROM1 BAG3 HSPA1A KCNJ16 PWP1 CX3CL1 GPM6B FCGBP TCIM
S100A8 UCP2 NEBL LYZ GSTM3 SEMA6A MXRA5 MAFB PI3 SERPINB5 HSPB8 BLTP2 TBX3 CXCL5 MAP7 PLXNA1 NDRG1 PLAAT3 SELE TUFT1 BTG1 CSRP2 DACH1 CORO1C BIRC2
NTRK2 AHNAK CXADR MLF1 MYO6 RELB EPCAM TNFAIP3 AGR2 DUSP5 EZR MAGED2 HOXC6 KRT17 CXCL1 HSPA6 PELI2 FXR1 EFNA1 HTATIP2 CA2 SLC7A7 SLC25A46 GBP2 ANGPT2
BEX4 PSAP TMEM176B S100A10 MAL SLC12A2 TNFAIP1 GRB7 SLC31A2 ADGRG6 VCAM1 HECA CXCL8 EGR1 NID2 TCF7 RAP1B ANGPTL2 CHST15 LEF1 ARMCX6 CYP26B1 RXYLT1 REG1A SRGN
RAP1GAP2 CREM KRT19 IRF1 ISG20 AOC1 GLA HEY1 ARMCX3 RGS16 INSR IGF1R TRAF4 XPNPEP1 BSDC1 NRIP3 FOSB TDG MAFF CCR7 VPS28 ADD3 TMSB15A DDIT3 PGF
KAZN WDR45 IFT20 EPPK1 FYN TM4SF1 MSX1 DUOX2 STC1 PTGER4 FA2H DENND2D CRY1 LAMB1 CHIC2 PIK3IP1 CD83 TNFAIP2 VWF TBC1D9 TNFAIP6 KRT5 CLTB OLFML2A DYRK2
TKTL1 GALNT6 AACS JUNB NR1H3 VCL EEF1D FAR2 EIF6 ATP6AP1 PLEKHA5 SORD ERVMER34-1 NR2C1 USP15 MID1 VNN1 THBD EGFL6 MORC4 RAP1GDS1 PERP LTB TTC39A PTGDS
VPS37B CLU ETNK1 REEP5 ANXA2P2 GDPD5 WARS1 SHTN1 FBP1 SNHG32 TPK1 ARHGAP29 ZHX2 ABCG2 S100A7 CRYAB CDKN1C IGF2R PRAME MARCKS KRT8 HSP90B1 EIF2S3 NMU CAV2
TCIRG1 JAK1 PJA1 FCER1G SERINC5 GALNT7 DRC9 SLC2A3 MCM2 IVNS1ABP BIK RND1 TEX10 PABPC4 LEFTY1 AFF1 TAP1 KRT13 BCL3 DDAH2 RYBP CD3D CYBA COL15A1 SPRR3
ERP29 TSC22D2 BCAS1 NPC1 XPO7 TIMM17B DYNLT3 GOLGB1 KLHL24 RUNX3 KRT14 CAPG PGGHG KLK10 HCK ABLIM1 ARG2 UTP14A MAPKAPK5 ATP2A3 KRT18 PDLIM4 NEU1 SLC3A1 TSPAN15

Decreased expression (250):
PCNA, PTGIS, LAPTM4B, IFI44L, IFIT1, C7, WT1, ADH1B, PNMA2, NUSAP1, MOXD1, EREG, TYMS, DIPK1A, SIRT3, LGALS3BP, LYPD1, POLE2, CIT, SCGB2A1, ISG15, LRIG1, UXT, ZMIZ1, ACSL4,
TXNDC9, EXT1, PEG3, ENC1, IFI44, EFEMP1, MN1, DPYD, PCLAF, THBS1, BAG2, NPY, RPIA, PTGER3, FAM3C, KRT23, IFITM1, FAM30A, MNAT1, HOXB2, HSDL2, SPTSSA, PLK1, SFTPB, FOLR1,
NRGN, MTERF3, LY6E, CCNA2, SMYD2, IGFBP2, HPGD, BST2, TMEM14B, JCHAIN, SRD5A1, MUC16, FGG, NFATC3, IGF1, IFI6, ASF1A, LMNB2, HOPX, SRP9, AKAP7, IFITM2, TNNI2, ALB, MX1,
APOD, ACSL5, BPIFA1, XAF1, C4BPA, AKR1C2, DAPK1, ABCC4, TCL1A, SPRY1, AKR1C1, MAGED1, MEIS1, HBD, PPP3CB, BSG, SCGB1A1, CD52, ZBTB16, SFTPD, SORL1, IGLL1, PKM, SLC26A2, OAS3,
SRI, OAS2, FGL1, ALDH3A2, PDLIM7, TGFB1, ANGEL2, MEN1, AP1S2, ENAH, MYL2, NPTN, CRYM, IGF2BP3, CKM, TCF21, SUCLG2, PGC, HP, CEACAM6, DYNLL1, TNNT1, SERPINB8, ITIH2, PRG2,
MYH10, VPS72, ANP32E, TMEM100, TLN1, SCG5, EMX2, SFTPA2, TARBP1, CNN3, CDC42EP3, MRTFB, ST6GALNAC5, SPIN1, SERPINB2, THOC7, ACOX2, TTN, CPB2, FMO5, PDE4A, CRLF1, MYBPC2, ARG1, KLHDC3,
BNIP3, GPR88, DEFA4, CFH, ACTA1, RGS4, FEZ2, RANBP1, NEK7, GABBR1, PLN, PHTF2, SCGB1D2, SERPINE2, MB, DDX60, LMO3, SMYD3, USP6NL, FST, MYL1, RNASE1, SFTPC, SNRNP25, RRM2,
RFTN1, REV3L, MFF, SFRP1, CTSG, GLS, SOCS5, SUB1, GSAP, IARS2, IFRD2, HOXB6, RNPS1, ENOSF1, IPO13, ARL5A, CD48, ARID4A, PRKAR2B, TCF4, PYGL, ACSL1, MRPL35, PPP1CB, NUP133,
KLHL41, DOK5, SERPINA7, CALR, CEL, ALOX15B, HNRNPA3, IDI1, CLC, SRPX, ENTR1, PID1, IFITM3, PRIM2, TPM4, DCAF6, GPR37, DTYMK, BTBD2, CYP2B6, DNAAF2, EPHX1, CRIM1, GSTT1, RCAN2,
AUTS2, PMM1, HERC6, ACAT1, TIPRL, ARHGEF12, DLK1, ITGB1BP1, PCK1, ANO3, IPO5, AADAC, TMEM259, SLC35A1, CENPB, TPI1, ARPP21, CLIC5, SEMA3C, DCK, GAMT, ISOC1, NIPSNAP2, MBL2, BUB1B

Link: https://ncbi.nlm.nih.gov/gene/2207
